# Edoxaban (tosylate monohydrate)_MIA PaCa-2

Organism: Homo sapiens
Source: Harmonizome dataset Tahoe Therapeutics Tahoe 100M Perturbation Atlas
Set type: drug perturbation
Association: gene-drug perturbation associations by differential expression of gene following drug perturbation
Measurement: gene expression by RNA-seq

Edoxaban (tosylate monohydrate) perturbation in MIA PaCa-2 cell line (Tahoe Therapeutics)

Increased expression (100):
GPRC5A, RPL23, RPS19, RPS12, PIAS2, TMSB10, RPL35A, RPL3, RPL36, SERPINA3, HLA-B, GCNT2, RPL37A, PRELID2, PLEKHA4, ITPR3, IFI6, PABPN1, MYH9, YWHAG, TSC22D1, PDE8A, PPFIA4, RPS17, B2M,
ANKRD11, PLEC, RPL37, SRRM2, RPLP2, PPP1R15A, ANKRD36, HLA-A, LUC7L3, HNRNPA2B1, RPL35, WSB1, RPS27, HILPDA, CALR, PKM, FOSL1, PCBP2, FTH1, OGT, ESYT2, HNRNPH1, SLK, TAF15, RBPJ,
NIBAN2, CEP250, RAD23B, KLC1, SLCO4A1, RPL36A, RPL31, SMIM44, LGALS3, CAPRIN2, MYO18A, MINK1, SREK1, TNFRSF6B, ISG15, CABIN1, CTNND1, VEGFA, NFKBIA, RPL34, HDGF, SREBF2, GNGT1, AKAP12, TNFAIP2,
HIVEP3, PCDH1, BEGAIN, MLLT10, RPL27, RPS3, CTBP2, DDX41, ANGPTL4, MTR, SRSF3, CAMTA1, RPS11, RREB1, CCNL1, MIDEAS, GYS1, DCAF8, RPLP1, IFITM1, HNRNPA1, PNISR, ARGLU1, RPL26, STX1A

Decreased expression (100):
GAPDH, TM4SF1, HSP90B1, ERRFI1, TXNRD1, HSPA5, CD44, CANX, PSD3, SMURF2, RAI1, SRGAP1, ARHGAP5, AHNAK, SEMA3A, ASAP1, CENPF, LDHA, SCD, TFPI, NPM1, TP63, USP34, STAT1, EHBP1,
SLC4A7, PHLDB2, ERO1A, HDLBP, MACF1, GBE1, SEMA3C, ZEB1, APP, PODXL, HSP90AA1, SPAG9, VIM, SERPINB9, MKI67, DLG1, CFAP299, TRIP12, EMP1, EREG, ZNF217, HMGA1, RIGI, BIRC2, ANKHD1,
LOC112694756, CXCL8, WWTR1, GCLM, CMIP, SERPINB1, KPNA4, IMMP2L, MAP1LC3B, BZW1, ACTR2, CLTC, FBXO11, ARL6IP1, LMAN1, DYNC1H1, TOP2A, ZC3HAV1, TAOK1, VDAC1, ASAP2, TRIO, RAB27B, PTPN12, CAPN2,
ZBTB38, UAP1, BRAF, RGS4, MIB1, ZMYND8, ANTXR2, CDCP1, ACTG1, PDE10A, IPO7, PGK1, SLC20A1, PARP14, LARS1, ANXA2, HNRNPK, SDCCAG8, UBC, ENO1, SETX, JMJD1C, ANXA1, TTC3, ASPM
